Set: AE-63-ST43_0.1uM
Species: Homo sapiens
Database: Harmonizome dataset NIBR DRUG-seq U2OS MoA Box Gene Expression Profiles
Description: Dose=0.1uM, Ipsapirone, HTR1A agonist;ADRA1B gene modulator;5-HT1A Receptor Agonists targeting ADRA1B, HTR1A (Novartis, 56971)
Link: https://pubchem.ncbi.nlm.nih.gov/compound/56971
Set type: drug perturbation
Association: gene-drug perturbation associations by differential expression of gene following drug perturbation
Measurement: gene expression by RNA-seq

Increased expression (5):
- RPS14 (ribosomal protein S14)
- BLVRB (biliverdin reductase B)
- MYL6 (myosin light chain 6)
- RPL35 (ribosomal protein L35)
- CCT7 (chaperonin containing TCP1 subunit 7)
